Gene set: CPC006 HA1E 6H-tyrphostin ag 1478-56.78
Species: Homo sapiens
Database: Enrichr library LINCS L1000 Chem Pert
Set type: genes differentially expressed after treatment with a drug or compound
Resource: https://clue.io/

Up-regulated or higher (110):
ABAT, ACTN2, ADAM10, ADCYAP1, ADH5, AKR1C2, ANP32A, ARF6, ARID5A, ASRGL1, ASS1, BBLN, BTBD2, BTF3P11, C2CD5, CA4, CALM1, CAT, CAV2, CBLL1, CCL25, CD33, CD40, CDH3, CDK13,
CEP76, COL8A2, COPS7A, COQ8A, CORIN, CPA4, CPD, CRTAP, CTF1, CYB5A, CYP2J2, CYP2W1, DCAF10, DCAF11, DNAH9, DNMT3L, DRD2, DSE, DYNC2LI1, EDEM2, EHD2, EI24, EMX1, ENSA, EPOR,
FAM13B, FBXL12, FBXO9, FERRY3, FOXE1, FOXRED2, FRS3, FSCN1, GADD45A, GARRE1, GCFC2, GDI2, GJA9, GPD2, GRID2, GTPBP1, H1-10, HDAC6, HECW1, HFE, HK1, HSD17B11, IRS4, JUN, LOX,
LSM14A, MAIP1, MARCHF6, MVB12B, NPM1, NR0B1, NR0B2, OGT, PCDH7, PLCE1, POLE2, PRKAG2, RBM15B, RGS9, RHO, RHOV, RPA2, SLC27A3, SMNDC1, SNCA, THAP11, TMEM39B, TRIM13, UBE2C, UBQLN2,
UNC93B1, VAPB, VWA7, WASHC3, WIPI1, ZNF821, ZWILCH, ZWINT, ZXDB, ZXDC

Down-regulated or lower (95):
ADRB2, AFM, AHCYL2, AHNAK, AICDA, AKR1C1, AMDHD2, AMZ2, ANKRA2, ANXA11, AP1M2, APPBP2, AQP1, ARHGAP28, ARID5B, ARL4D, ASB8, ASGR1, ATP5MJ, ATP6V0E2, B3GALT1, BABAM2, BBLN, BBS9, BCAT1,
BCLAF1, C14orf93, CA12, CABIN1, CACNA1I, CACNB1, CADM4, CALU, CARMIL1, CCL18, CCL5, CCND3, CDC16, CDC42, CDIP1, CENPC, CES3, CHI3L1, CLDN7, COL11A2, CPD, DDX3X, DKC1, DNAI2, DNAJC1,
DNPH1, DRAM1, DSP, EGLN1, EHMT1, EIF4E2, ELK4, EML3, FLAD1, GAPDH, GHRHR, GJA8, GNAS, GOLGA1, GTF2E2, H2AZ2, HEBP1, HFE, HLA-DMA, HLF, HLTF, HOXA11, HSPH1, IQGAP1, KRIT1,
LINC01565, MAP4K4, MAPKAPK2, ME2, MELK, NOP14-AS1, NUS1P3, POP4, PSMD9, PTPN1, RECK, SH3BP5, SLC35F2, SUB1, TMA16, TUBB6, TWF2, WDR83OS, XBP1, ZNF586
